# GSE193258,GSE193259 2 V 8 OSIMERTINIB HUMAN

Organism: Homo sapiens
Source: Enrichr library RummaGEO DrugPerturbations 2025
Set type: genes differentially expressed after treatment with a drug or compound
Resource: https://rummageo.com/

Up-regulated or higher (715):
QRICH1, ZSCAN22, CCNG1, MINK1, WDR11, SRGAP2C, CYB5D2, P4HA3, HAGHL, IFITM3, RAMP1, IPMK, WASF1, SYNPO2, NAA80, TMEM44, TRPV3, RPL23, MCUB, ITGA5, RASGEF1C, CRELD1, GABARAPL1, WDR13, ZFP2,
CXXC5, HEMK1, WDR59, SFXN3, HAPLN1, ZNF324B, RPL5, PLIN2, AMPD2, HEG1, FLG, LDHA, TRIM41, ATOX1, BASP1, EGLN3, INTS10, RUBCN, PCDHGA12, AGXT, KLHL24, PRAF2, PPP4R2, ZZZ3, ARHGAP21,
ATP13A1, MICAL1, KLHL4, NDUFB6, HPS4, ZNF320, PPP1R3B, NME7, ZNF556, ZNF610, P3H2, PTCH1, ZNF727, UST, ENDOD1, FBLN2, BBS7, PBRM1, F2R, ADAMTS13, ACTRT3, SEC14L4, STMP1, STX10, ERMAP,
IL7R, ULK1, GXYLT2, PCDHB8, RPS6KA3, ACVR2B, SH2D3C, CDA, GOLGA8T, ATP6V1B2, STAG2, SS18L2, TFDP2, WDR47, USP19, SAMD11, SLC24A4, ZNF395, ENKD1, UBA7, PDE7B, SMIM26, SLC26A6, NBDY, MED14,
KIZ, CDH17, NAA20, ADGRL1, C5orf63, PRAME, FBXO10, TENM3, PDZK1, MTG2, PRSS51, CELSR3, TRAK1, SPATS1, SYNGAP1, ZBTB20, RPL29, LRP12, FBXO2, P4HA1, YEATS2, ZFP90, ZNF883, IFT140, ZFYVE1,
TESMIN, ARL14EPL, SH3BGRL, C11orf96, MBOAT7, HENMT1, CTHRC1, SHC1, ZNF274, TESK2, SNRPB2, WDR19, ANKH, EIF1B, PFN2, MBNL2, FNDC11, DOC2A, XRN2, BNIP3L, TFPI, FRMD4A, ACTN3, CRTAP, TIMMDC1,
LYNX1, CRBN, SLC7A4, ZMIZ1, GPER1, HMOX1, SNX5, HIP1, KAT6B, DEPTOR, TRAF5, CAMLG, CTSA, TRIM25, SMARCC1, ZNF550, PCDHGB4, C8orf58, FZD9, ALS2CL, USP30, RNF113B, LMNB2, DPY19L2, DNAJB5,
PLOD2, EEA1, SCGB1D1, CNIH3, SLC25A38, SCN1B, TPST2, UBP1, TMEM37, BBS2, PLXNA3, ARL8B, PLTP, PLEKHA4, BBS9, WDR54, TMEM42, SEMA3D, UBE4B, ACADM, COL6A2, RBM43, PCED1A, GMIP, SLC4A8,
SLC7A10, PMFBP1, CSH2, ARMC2, FAM78A, SLC25A23, PTPRR, OAF, TMEM86A, ACTL8, DMBT1, RB1CC1, CGB8, HPS1, NFIX, SUSD3, BIN3, TPM2, TMA7, EXT1, KLRG1, BCLAF3, C1QTNF1, TPD52L1, CFAP36,
BACC1, RAB29, PNCK, NGEF, ATP11C, STX12, PROS1, SIRPA, CGGBP1, HSD17B14, ZSCAN5A, RNF215, ST6GALNAC4, PDCD6IP, ITPR2, DECR1, PCDHGA10, CCL28, CLIP4, ZSCAN30, NR2C2, TNFSF14, ZNF37A, SCAMP1, ALOX12,
FOXP1, ARHGAP29, TOP2B, NICOL1, CT45A8, AMTN, MLLT1, MEGF6, PTMS, ZNF717, SHFL, RPL36, TAC4, DNM1, KIF20B, S1PR1, XPC, SHOC1, KLC4, CALCOCO1, THNSL2, PPIP5K1, ING4, APPL1, TBC1D8B,
IL17RD, CALCR, HSFX1, TAF1C, NCKAP5L, ZMYM3, ZYX, OGA, NUDT6, GDPD5, ADORA2A, TMF1, MLC1, ZCWPW1, DCAF13, IFFO2, SETDB1, TUSC3, ZFTA, RPL35A, KCNT1, VGLL4, KIF3A, CAPN7, WDR81,
EFHC2, NKX3-2, PRKAB2, RP1L1, LZTR1, SLC6A16, RORA, GNG7, TMOD2, HHIPL2, DZIP1L, CCZ1B, CNN2, COQ8A, ARHGEF15, PBXIP1, PROB1, PLPP2, AURKAIP1, BTBD3, BMP2K, SMG5, SNX21, PCDHGA2, OBSCN,
DCAF8, MTAP, SIDT2, TCP11L2, ANKEF1, PLIN5, EIF3E, CMTM6, CLIP2, SLC13A3, MAU2, RPL15, C21orf91, P3H1, AP2M1, RTL8B, BBS1, ZNF577, IL17RC, RPL39, LAMP2, ZNF221, LOXL2, MAF, PAPLN,
SPECC1, PRPF31, GPIHBP1, ROPN1L, ARHGAP4, ZNF440, FBXL13, ACTBL2, MN1, GCGR, IQSEC3, HDAC5, LZTFL1, ERICH1, FOXL2, KIF3C, NISCH, QARS1, RALGPS2, LRFN4, LONRF1, EPAS1, UBXN6, FAM114A2, SYNM,
PLEKHG5, DSTYK, GSDME, TFAP2A, ABHD14B, HMGXB3, ANKRD24, CT45A5, HIC1, RAB36, PABPC4, GPR68, PLIN4, SH3BP5, C1D, MFSD1, IFT172, NPRL3, GBX1, EMP3, SHISA5, FBXO17, RPL14, NIPSNAP1, GGT7,
CFAP20DC, GATAD2B, GLDN, STYXL2, RPS20, PDE2A, THBS3, LAPTM4B, ZBTB47, FNIP1, BTBD2, GSTZ1, PTPN23, WDR6, RORC, ACAD10, BORCS6, OTUD7A, COL6A1, NPHP4, APOE, TTC3, ACADS, CALHM3, NICN1,
ZDHHC8, SEC13, ZYG11A, MINDY1, MAP3K6, ZCRB1, SLU7, MKRN3, CFAP263, IGFBP6, REPS2, KDM2A, BAG3, PDE1C, FAM162A, ZNF506, EDA2R, P3H3, PCDHGA6, BRD3OS, PDCD4, SFMBT1, CRLF2, ZNF626, MCOLN1,
TASOR, TCTN2, AOC2, FOXO3B, ZNF354C, CATSPERT, MAP2K7, STK11IP, TSFM, SPARC, PCDHGB6, SLC35E2B, ZNF229, GNAI2, TMEM231, XKR3, PDPK1, ADAMTS16, XYLB, CFAP45, LIMA1, HCAR1, CFAP43, TCAIM, ADPRHL1,
CEP164, CLDN24, STK10, SEMA6C, ENTPD1, SUCLG2, CPNE7, RPL6, POFUT2, RSPH3, CALHM2, PCDHA7, TBC1D25, RPL11, SYN3, BNIP3, HIGD2A, OR1F1, COX7B, PRMT2, TNS2, C1RL, SYN1, TGFB3, ZNF580,
C1QTNF6, CDK7, CTNS, NPC1, TMEM63C, KLLN, PCDHGA3, ABRAXAS1, PPP2R1A, NDUFS7, JPH2, MMP14, EEF2K, USP22, CROCC, SEC22C, GJB7, MTMR9, SPART, AFG1L, SAT2, CLASP1, SLC2A5, SNX10, DEFB1,
EP400, SLC16A5, RBSN, ASAP3, RPS24, DCAF6, H2BC9, TTYH2, INTS3, HRK, HHLA1, RBM5, HMG20B, ABTB1, THEM4, SCAP, TSKS, CREBRF, CLTCL1, GPX4, EXOSC7, BRSK2, AZIN2, PCDHGA11, PDLIM7,
MAPRE3, IP6K1, TADA3, VSX1, LDHD, CDK2AP2, OXNAD1, PCNX4, LPCAT3, SLX4IP, LYST, RPL22L1, KIRREL1, IGF2BP3, PCDHA13, TNFRSF25, ZSCAN18, RNF185, AGAP9, MRO, SPOCK1, FSD1L, GLT8D1, SCAMP5, CCDC88A,
DNAAF9, ZNF723, ENPEP, ANKRD28, DNAH1, PDGFRB, VGF, TMPRSS9, ZNF444, LXN, KCTD14, CHRNB1, SRGAP2B, MAPT, AGL, C10orf67, MTFR1L, ETS1, C5AR1, DZIP3, ATOSB, LGALS1, APH1B, ARHGAP24, GFRA3,
MXI1, STX16, ZSWIM8, RAB13, PLD2, SYNJ2, RPL32, ZNF862, SLC50A1, PLPPR2, NOS1AP, HORMAD1, ZNF439, SHOX2, CREB3L3, IMPDH2, OSBPL9, IL1RAP, SSBP2, BSN, SKAP2, DECR2, CCN3, ENAH, ARLN,
PCDHA10, TLX1, GNPDA1, RBCK1, KLF17, CDC25B, C10orf143, NIPAL2, CFAP58, PIPOX, MTMR14, CAVIN3, UXT, PLPP6, CA12, PIGG, CT45A10, DNAH11, TRPC1, PTPRS, MPZ, PFKM, MTUS1, PPP2R3A, SATB2,
NAPB, IFITM2, YIPF2, CT45A1, TRERF1, KRTAP11-1, TBC1D5, AMDHD2, MECOM, GSTO2, MKKS, RNF123, TDRD9, GAS2L1, TAB3, C21orf140, IFT57, MRPL11, AMH, PRICKLE2, CMTM7, XKR6, TNIK, ALDOC, NDRG1,
KLHL9, SETD5, NINL, UBA6, GMCL2, DALRD3, SKIC3, FAM228B, ANPEP, MCCC1, CFAP410, TCFL5, TMEM135, ATG7, NHSL2, FBXO44, LOX, PINK1, GALT, ARFGAP1, C3orf18, SLC27A1, KIAA1143, BRK1, EDIL3,
CFAP251, NDUFA13, GBP1, NLGN2, ZIC2, PIP5KL1, MRPL13, ATP6V0A4, PDE4A, STX2, RRBP1, GRAMD1B, EOGT, ADGRD1, RPSA

Down-regulated or lower (1121):
KIF23, MCM10, INIP, RELL1, ITFG1, MCM7, S1PR3, APOBEC3B, PUF60, BRCA2, C6orf47, SDF2L1, SMC6, BPGM, PSMD11, DMRTA2, PLCL2, BID, C1orf116, HAPSTR1, EIF1AY, PPP1R16A, LIN9, RNASEH2B, AUNIP,
PTPN3, PLS1, MESD, TMEM165, TNNI3, TXNDC9, ZNF592, MYOM2, LAMA4, PON1, RASGRP3, CDCA5, LARP4B, RBM20, SART1, TRIM26, EIF2AK1, HNRNPA3, ADORA1, TRAF4, HLA-A, UBE2I, KDM5D, PRDM11, ABCB11,
ECM1, KIFC1, RNF217, SLC48A1, NUP50, BLM, CYB5B, PDIA3, PTPN13, PSMB3, MAGEC1, ZBED2, UFM1, ZNF451, FADS2, SPRR3, PTAFR, PSME4, FAM107B, OLR1, AREG, VDR, EVA1A, DLL4, LBR,
MAP3K5, ZNF7, NDC80, PCDH8, HELLS, CDK5RAP2, ALDH1A1, ASPSCR1, STEAP1, SACK1B, SPTBN5, ZSCAN12, EZH2, ARSA, METTL27, SOX15, UPK3BL2, NFATC2, ADGRF1, CEACAM6, KLHL20, VEGFC, ATAD2, BIN1, TSPAN33,
KLHDC4, STMND1, CD55, LRR1, PLCXD3, MAGOHB, GON7, CTTNBP2, MYCN, NPBWR2, PADI2, PLXNB2, PELI2, SH3PXD2A, PPP4R1, ECH1, NIPAL4, PRXL2A, C15orf62, NECTIN3, PPP1R12B, TLR3, PTGFRN, ARHGAP12, GOLT1A,
VRK2, SDR42E1, FBXL6, HOXB3, FBP1, B3GALT4, TRIM11, MAN2A2, EMC9, EXOC2, IGFL1, WDHD1, HIRIP3, TMSB4Y, POLD3, NDRG2, GINS2, DNAJC17, SUPT16H, MAD1L1, RBM10, CENPW, MOAP1, USB1, TGM2,
ZNF410, ZNF503, ENPP5, SRP54, SIPA1L3, ANOS1, TSEN15, EPB41L3, RHNO1, TMEM63B, CNOT9, HID1, ORC5, CD2AP, NHERF2, NUDT8, HAT1, PNMA8B, KIF4A, NRCAM, CYFIP2, KLF3, RANBP1, SNRNP200, RPA3,
SLC25A16, CACNA2D1, CPSF1, CENPU, TBCD, ERO1A, CTDSPL2, LRRC8B, PNO1, MOB3C, MICU3, LAYN, CPNE4, TMEM154, PLEKHG4B, C2CD2L, GMNN, LMO3, CENPX, NUP93, ENTPD5, RASSF2, IRX1, GLRB, CASP8AP2,
ASF1A, CYP2S1, RAB3GAP1, NCAPH2, SERPINE2, MBOAT1, ZFAND5, CCDC137, NT5DC1, RBM28, ACBD6, NCAPH, ZNF507, SLC22A23, VAPA, SPAG1, SASS6, HSPA14, SNTB1, LYSET, ST6GALNAC1, NT5E, TMEM98, SAR1B, DNAJB11,
NEK9, PTPRH, PGP, DDIAS, TMEM132A, PSMA6, ADAM19, TICRR, AGR2, APCDD1, MCM9, GALNT1, SLAIN1, PLAGL1, B2M, ATP1B1, OGFRL1, MCM5, IGFBP4, RNF39, KLK10, LRRC57, UTY, EIF5, FARP1,
DUSP6, PSMD1, DTL, MCM3, GABRR1, NDUFAB1, SPRED1, EPB41L4A, VSNL1, ACTR3, ARID3A, RBBP8, LGR5, MROH6, USP5, GPRC5B, DOLK, UPK2, ZNF574, ACSS2, MMP7, OIP5, PHGDH, TMOD3, PARN,
LMNB1, KCNMA1, PUM3, GASK1B, FKBP3, COL4A1, INAVA, DOP1A, FAH, TRIM31, FHDC1, ZWINT, SEMA4D, ADAM23, SF1, SMARCE1, SEPTIN2, MAGI3, DOCK2, GLRX5, GTPBP1, SORBS2, USP37, DISP2, PRR15,
STOML1, CYB5R1, SLC7A6, XPO5, SAMD10, LRRTM1, FBXO5, MBIP, GCLC, SPRR2E, PCSK9, MPZL1, HJURP, SFTA2, C9orf152, PRG2, RTKN, ADAM8, TBX3, SPNS2, TOX4, SUCO, JMJD7, LRIG1, INHBB,
TP53INP2, PPP1R9A, GRIK5, YIPF3, ANO1, SMIM29, HS6ST3, POPDC3, LTBP3, NAPSA, AKT2, SLC1A1, TSPYL5, STK17B, UBR7, MACROH2A1, CD276, NRM, NUP35, EML4, RASSF6, BUD23, RRM2, ATIC, ELOVL5,
MRM2, KCNK1, FBXL18, MIOS, INO80C, SPC25, BMP3, RALGAPA1, MAPK13, TFPI2, RMI2, LGALS9C, TNFRSF1B, CRISP3, MYO5C, HOXB6, TNFSF15, PTTG1IP, EHD1, TNS3, IPO9, SIDT1, AMIGO1, LGR6, VWA2,
MYRF, CDC42EP3, ITGA6, ZSWIM5, PLBD1, CSTB, EGFL7, IL1R2, DBF4, COMMD1, GUCY1A1, INAFM2, RMI1, CDC45, PLXDC2, RAB5IF, PDZD2, PRKAA2, HACD3, ELAPOR2, ZDHHC21, IFNLR1, KRT13, BAAT, CPA6,
HMGA2, ZNF704, ABCC2, SLITRK5, POMC, RFFL, PRKAB1, TGFA, KIF22, HS3ST1, BATF, GTSE1, CCP110, SESTD1, WTAP, ABAT, COQ10B, LYSMD4, MFSD2A, CKS1B, EVA1C, FAM20B, EME1, NETO1, FANCA,
NEURL1B, OPN3, VSIG2, GSPT2, SPSB2, UBE2J1, POLA2, PDAP1, VPS36, BEX2, ZNF318, XRCC5, LGALS3BP, CAPN15, DIPK1B, C19orf47, GPR137, DUSP5, ODR4, ST3GAL5, CAND2, PGBD1, DOCK9, FOCAD, MAP2K1,
RMND5B, SLC1A3, PHF5A, DMD, BCLAF1, SMAD3, CIP2A, FIRRM, STARD10, PTPRD, SPRED2, RABGAP1, PRIM2, CCDC184, UBA2, ARID3B, XRCC2, CENPK, DOK5, FBXL17, SGO2, CD99, ARHGAP40, HPGD, C1D,
EHF, FUCA1, FSTL4, BRAT1, ABCC3, GCHFR, PPCDC, NASP, TM7SF3, TMEM62, PDE8A, TMEM209, SORD, BRCA1, PITRM1, GLDC, SAPCD2, PXDN, GDE1, ZNF512B, FLRT3, ATP1A3, RNASE1, AUTS2, SNRPG,
PRRC2B, HOXD10, TUBGCP3, DERA, SERPINB1, SBK1, TSPAN3, ATP13A4, KRT78, SOCS4, WNK2, BOLA3, RFC3, HOXB7, PRSS36, LRIF1, PREX2, TOX3, NR3C2, ATOSA, PRMT2IP, E2F3, IDH3A, PHF1, ELOVL7,
PPM1B, TPR, PSMC4, ZSCAN29, NSMCE4A, RBFOX2, ALCAM, DDIT4L, DUT, VEZT, XRCC3, ABHD16A, GSTT1, CEMIP2, TLE2, MGAM, PKIA, DHRS9, PFKFB2, PPP1R16B, CD24, EGLN2, CPSF2, SURF1, TSPAN2,
AAGAB, CADM4, GFUS, ACTR2, EFR3B, LNX1, XRCC6, ARFGEF3, UBE2T, CFLAR, GPLD1, ABHD2, BCOR, LAMC2, BRMS1L, RPL36AL, ZDHHC23, RAB3B, AMOT, TSPAN13, RNF43, PLGRKT, CALU, TOB1, CENPQ,
MEST, PNPT1, UQCC2, USP9Y, USP44, CBX2, FOXM1, FZD8, SLC35F5, PLK4, ZMYND11, FASN, PPP5C, WNT7B, ARL16, NCMAP, TEDC1, FAM43A, TSTD2, VGLL1, SLC4A11, CDC5L, CANT1, NPDC1, SLFN13,
LIN52, SULT4A1, POLE2, FREM2, RAPH1, ACSS3, SNX8, PPBP, DDX18, FAM135A, NFKBIB, NPTN, BORA, BZW1, SMOX, HNRNPUL1, CDK6, MYEF2, GALNT5, HUNK, SMIM22, SND1, PPARD, CLSPN, TM7SF2,
KNL1, NPY4R2, RFC2, PAF1, CCZ1B, ACSF2, ATAD5, PCDHA4, DOLPP1, DDX23, HASPIN, C1GALT1, PDGFB, FUT6, NAPRT, UCHL3, RAB33B, AQR, LAMB1, LGALS8, NGRN, HAS3, RPRD1B, TP53RK, DHX15,
QSOX1, PARD3B, PRXL2B, ATG16L1, TACC1, TALDO1, INPP1, SHCBP1, ADAM10, SCUBE2, MMP15, RGS12, RPS6KL1, BUB1B, PHKG2, DEK, ALDH5A1, PLCXD2, TSPAN6, KLF5, SCGB2A1, FLOT1, SOS2, CDC6, DAAM2,
CST4, KCTD1, DCPH1, RREB1, MYO19, PPP1R7, ITPRID2, POLK, DEPDC1B, EFNB2, STIL, KRT18, WNT10A, SMCHD1, REV1, NPAS2, FGD6, ADGRL2, CST2, NUDT15, BMP7, CSNK1E, NRP1, IQGAP1, IGFBP3,
GSK3A, WIPF1, PITX2, KCNK6, PADI1, NFATC2IP, ALKAL1, BANK1, LPAR1, NDE1, DTX2, ADAMTS1, AMN, KNTC1, SLC44A5, RAD51AP2, COA1, THBD, SCAPER, ZFY, LRP1B, CERS6, FN3KRP, TEX261, MIS18BP1,
PRC1, FAM184A, ISL2, ATL2, LRRC1, PPP4R3A, SRPX2, CENPO, TMPO, ATL1, ILDR1, TIRAP, RNF144B, BEX3, MED29, RNF121, HOXB13, FZD1, ETAA1, SLC39A8, DEFB131B, CHSY3, NUSAP1, CDK1, ATXN10,
HES6, TK1, FSIP2, KLRF1, RIPK1, FZD10, CEP20, KRT6A, CDK5RAP1, TIPRL, CORO2A, ESM1, SAMD12, TOR3A, CHST10, MRPL14, PIP5K1B, NOXA1, IGF2BP1, XK, MPHOSPH10, SP5, TMEM41B, HMGN1, NUP205,
CMC2, NALF2, KCND2, E2F2, ALDH1A3, SYTL2, RGS18, ITPKA, AGPAT2, SNRPA1, RAB25, ESCO2, SRSF3, KANK1, NFIA, DOCK8, KIAA0232, ANXA7, SCAF8, SOX14, PPY, AP4S1, MAFB, MPO, FAM111A,
CRELD2, RUNX3, CRISPLD1, SLC44A4, CRACR2B, PCNX3, NCAPG2, DRC11, ADAMTS5, SORL1, C1orf21, ALDH3A2, STK26, LRRN4, ABTB3, HROB, MSLN, PGRMC1, PLAAT3, EMP1, PLAT, TIGAR, N4BP3, EDN2, HAUS8,
DDR1, ADPGK, PSMD13, UBXN4, AP5B1, SDC1, SYT13, BMAL2, CMTM4, RAB1A, SRSF12, EMC10, DDX24, NEMP2, CENPN, HS6ST2, LRRC45, NEO1, SNX19, BRINP1, KHNYN, FOXP4, ACO1, ST20-MTHFS, TMPRSS11E,
TIMM50, NFU1, SEC11A, CYP4F11, NIN, HMGB1, FRY, CALM2, WSCD1, THAP12, PTPRT, CCND1, PIWIL1, CCDC97, PPP3R1, DHRSX, TMEM63A, SHKBP1, JPT1, HDDC3, HLA-C, CCNA2, GORASP2, BCL2L2, KPNA2,
MAP4K5, IGFL2, KLHL13, ZFAND6, TRIM29, ZWILCH, PKP1, RPL9, AQP2, CDKN3, GUCA2A, DKK2, PIGK, RAB14, ARIH1, TRAPPC13, BRINP2, SACK1E, PKDCC, CEP55, TENM4, GOSR2, PCDH20, PPP1R3C, CADPS2,
MMUT, TMEM132E, MTSS1, STRN3, BCL2L15, FBXL7, SYNGR2, PER3, WDR62, ETV4, CEACAM21, FGF20, SAMD4B, TOPBP1, LRMDA, DSN1, PSME3, KLF9, KRT20, GSE1, BRPF3, TMEM156, TWIST2, SUPT5H, FANCI,
ATAD2B, MFSD6L, EPHA4, LONRF2, GPD2, DYNLL2, PSMC1, SLC9A8, DPP8, PRPF6, TBL1Y, LRATD1, FAM110C, HNRNPA2B1, PGCKA1, SLC22A31, HLA-DOB, ARHGEF1, RASSF3, CNTNAP3B, DHX16, NCAPG, DICER1, ORC6, PDIA4,
KCNK5, SLC22A17, EPHB1, SLC6A14, DDX3Y, POLH, GUCA2B, CELF2, DRP2, PACSIN1, NCAPD3, TNIP1, PXYLP1, PSMC6, DCLRE1C, ERCC6L, SRSF2, B4GAT1, TLR4, OPA3, RPS4Y1, EHBP1L1, MARK1, BNIP2, MGAT4A,
SLIT2, HADH, HOXB2, MMP10, SCAMP2, TUBGCP5, MMS22L, MED21, PABPC4L, KIF11, DGCR6L, ADGRF5, SDF2, RECQL4, TMPRSS2, MAP3K9, ARHGAP28, VRK1, EFS, CXCL16, SH3BGRL2, NSD2, GSAP, TIMCC, CENPI,
SOAT2, GJB2, MANSC1, METTL9, FAR2, RAB27A, LSM14A, GPR65, FBXO9, CST1, ZBED4, FBLN1, IL20RB, HAUS2, MAP2K6, NKD1, USP51, TRIM39, TMEM243, AKIRIN1, SFT2D2, SPAG5, LCN2, CCNB2, STK39,
RPS16, PRDM13, CHST14, PKHD1, ANKMY1, IL20RA, FOXQ1, MAPK6, PIGS, RHOBTB1, DRD1, STK24, ERCC1, DDX42, UGGT1, GINM1, ETV3, KNSTRN, LRRC75A, ACP2, MELK, NAV3, RAD51AP1, ELMO2, FAM111B,
EGFR, DCLRE1A, SQOR, FAM120AOS, BARD1, DNAJC10, CEP192, BRD1, WBP11, FMN2, KRTAP3-1, WDR76, MAD2L1BP, PON2, TMEM200C, PCSK6, IL33R, PKMYT1, NSMCE3, FOXA1, TBXT, BRD7, CUL3, KIAA1614, RAD54L,
COPS6, ARPC5L, SKIC8, GPS1, TRPC6, ECT2, GPSM2, TET3, CNPY3, TTC5, C6orf132, KIAA0319, HOXB8, TEDC2, NGDN, ADAM22, IGFLR1, PIK3R1, GGCT, USP39, TADA2A, TRIM16, H2AZ2, SLC38A3, SCNN1A,
HNF1B, SERINC2, PARP2, SLC2A10, ALOX5, MBOAT2, DHX29, KCMF1, RMDN3, TTC13, RBX1, MACC1, GATA4, SLC71A2, ANXA2, SLC27A2, METTL13, TYMS, BMP6, JOSD1, CHMP4B

Study: GSE193258, GSE193259
